# S-propranolol-5444

Organism: Homo sapiens
Source: Harmonizome dataset CMAP Signatures of Differentially Expressed Genes for Small Molecules
Set type: small molecule perturbation
Association: gene-small molecule associations by differential expression of gene following small molecule perturbation
Measurement: gene expression by microarray

Increased expression (96):
ANGEL2, SMAD4, SH3BP2, OAZ3, AMPH, ZZEF1, OSBPL10, NF1, RAD52, TECPR2, DGCR2, EXPH5, CORO7, NUDT18, HDAC11, FMO5, S100A8, S100A11, S100A2, RPH3A, MT1F, PCDH11Y, COMT, CREM, SLC2A9,
MFAP3L, BRF1, BMP5, STXBP6, ZER1, POLM, MT1HL1, LIME1, FBXL7, RCBTB2, FGFR1, MON2, PPP4R4, WNK1, NFKBIB, CEP41, GM2A, NFKBIL1, CPQ, RGS14, CLBA1, SETD1B, ZNF76, NF2, DCAF4,
IGFBP5, BCL2A1, CSTA, IRS2, CD3D, SLC22A14, BCL2L10, H2BC15, F2R, AFF3, S100A7, RMND5A, FOXN3, NFIB, PLK3, ZNF506, SPRY1, WHRN, RPS6KA2, CYP7B1, NRF1, LINC00216, PLEKHO2, GPR22, TK2,
PLTP, KDM8, TENT5C, RBFOX1, ABL2, OGDHL, GK, TICAM1, DOK4, SLC16A4, AP5Z1, IQSEC2, C5AR2, LMNA, ZNF552, SCAI, DCBLD2, HDAC7, PLAU, MST1, DIO2

Decreased expression (100):
B4GALNT1, ITGA2, ZNF324, VPS9D1, ANKEF1, CAPN5, OR1G1, BHLHE41, ZNF747, LSM14B, APBB3, ATP10D, SCN10A, TUBA3C, USB1, C10orf95, ZNF136, JMJD4, FAABTP, ERN2, TBL1Y, HOXC5, ONECUT2, PLD2, MCTP1,
BCO1, ANKRD2, RIN1, FGL1, HHAT, RPRD2, RNF126P1, LHX1, ARHGEF26, RFXAP, CCNO, LINC03124, MAST3, TRAIP, DMTN, CUEDC1, PODNL1, TRIM21, HCAR3, IRF2BP1, SLC5A5, ZNF446, RGP1, AOC2, RAD54L2,
DIO1, DOCK1, WDR62, OSGIN1, PDE12, TRIM66, ZNF197, TBX19, TSGA10, FAM53B, BIRC7, RNF2, NPTX1, IRF1, CSF1R, MACF1, ELAVL3, TCTN2, ACTG2, DUSP2, LRP3, TMEM158, TNFRSF14, CNR2, FGF23,
ATP8B1, IGFBP6, OLFML2A, ZNF304, PDE8B, FLJ22184, PCDHGA10, SMARCD3, LRRC37A3, SCN1B, PCDH12, N4BP3, RFNG, MEFV, RASSF2, PDK1, CD79B, GLRA1, CYP1A1, STRA6, MAP3K1, LAMC3, CXXC4, C8orf44, KANSL1L
